Organism: Homo sapiens
Source: Enrichr library RNAseq Automatic GEO Signatures Human
Set type: genes differentially expressed between conditions of a GEO RNA-seq study

Up-regulated or higher (250):
ABL2 ADAMTS1 ADAMTS6 ADRB2 AFF1 AFF4 AGO2 AKIRIN2 AMMECR1L ANKRD50 ARHGAP21 ARHGEF2 ARHGEF3 ARL5B ARL8A ATF3 ATXN7 B3GNT2 B3GNT5 BCAR3 BRAF BRD10 BTBD7 BTG1 BTG2
C10orf88 C11orf96 C3orf52 CAMSAP1 CARD10 CCDC120 CCNL1 CCNT1 CDC42EP1 CDK17 CDYL CEBPG CELF1 CHD2 CLCF1 CLK1 COQ10B CPEB2 CPEB4 CREB1 CSRNP1 CSRNP2 CXCL1 CXCL2 CXCL3
CXCL8 CYTH1 DAPP1 DCP1A DCUN1D3 DENND2C DNMBP DUSP1 DUSP10 DUSP4 DUSP5 EAF1 EIF1 ELF1 ELF4 ELL ELL2 EP300 EPN2 EREG ERN1 ETV3 EXOC8 FBXO11 FBXO30
FBXO38 FBXO45 FBXW7 FEM1C FGD6 FGF2 FGFR1OP2 FOSB FOSL1 FOXN2 FRMD4B FZD8 GABPB1 GADD45B GATA6 GFOD1 GRPEL2 H2AC8 H2BC7 H4C14 H4C5 HES1 HIVEP1 HMGCS1 HYCC2
IL1B IL36G INSIG1 ITPKC ITPRIP JMJD1C JUN JUND KDM6B KDM7A KHDC4 KLF6 KLHL21 KLHL28 LCOR LDLR LHFPL2 LRATD2 LRIG2 LRRC8E LYSMD3 MAFF MAFG MAFK MALT1
MAP3K9 MAPKBP1 MARK3 MCL1 MED13 MFSD2A MORC3 MTF1 MXD1 NFAT5 NOCT NPC1 NR3C1 NRG1 NT5DC3 NUFIP2 NUP58 PANK3 PHLDA1 PHLDA2 PIP5K1A PLAGL2 PLAUR PLEKHG3 PLK3
PMAIP1 POLR3D PPP1R15A PPP1R15B PPP1R3B PRDM1 PTGS2 PTK2B PTPN12 RAB8B RASA2 RBMS1 RC3H2 RCOR1 RESF1 RIPK2 RLF RND3 RNF111 RNF19A RP2 RREB1 RSBN1 RYBP SACK1B
SACK1G SAMD4A SAMD8 SCAF4 SDE2 SENP5 SERPINB8 SERPINB9 SGMS2 SH3RF1 SIRT1 SLC19A2 SLC20A2 SLC25A25 SMG1P1 SMIM13 SMOX SMURF1 SNRK SNX9 SOCS3 SOX4 SP6 SPDYA SPEN
SPRY2 SPTLC2 ST3GAL1 STARD13 STK40 STX1A STX3 TANK TBX3 TFAP2C TGFA TGIF1 TICAM1 TINF2 TIPARP TJP1 TMCC1 TMCC3 TMEM170A TMEM51 TNFAIP3 TNFRSF10A TOB2 TP53BP2 TRAF6
TRIM11 TRPV3 TSC22D1 TSC22D2 UGCG UHRF2 USP43 USP53 WASL WSB1 YOD1 YRDC ZBTB43 ZFC3H1 ZFP36 ZNF317 ZNF394 ZNF432 ZNF460 ZNF468 ZNF562 ZNF654 ZNF697 ZNF841 ZSWIM6

Down-regulated or lower (250):
ABHD10, ABHD15, ABRAXAS1, AC010547.9, ACAD11, ACBD5, ACTMAP, ADPRH, AGPAT3, ALG12, ANKRD34A, ANP32A, ARHGAP31, ARMCX1, ARRDC3, ASB13, B3GNT9, B4GAT1, BACE1, BHLHE41, BIN1, BLTP3A, BRCA1, BRCA2, BRD3OS,
BSCL2, C22orf46P, C2orf81, C4orf33, C5orf34, CACNB3, CASP6, CASTOR1, CBFA2T3, CCDC25, CCDC34, CCDC74B, CCDC8, CCNB1, CCNB3, CCP110, CDC6, CDC7, CDCA7, CDKN2C, CENPS, CEP126, CEP162, CEP68, CEP78,
CERK, CFAP263, CHST4, CIBAR1, CPLANE2, CSE1L, CTC-432M15.3, CYP2R1, CYREN, DECR2, DEMA1, DNAJC14, DTYMK, E2F1, ECM2, EDARADD, EEF2K, EEIG1, EHMT2, ERLIN2, FAM50B, FBXL15, FBXO16, FBXO9, FHL3,
FUT8, FZD2, GAREM2, GASK1B, GCSH, GINS1, GMNN, GPRASP2, GPT2, GPX8, GTF2IP1, GTF2IRD2, GTF3C6, HAUS1, ICMT, IDE, IFT22, IFT38, IFT70A, IFT70B, IFTAP, IGHVII-30-43, INMT-MINDY4, IRAK1BP1, KCNJ5-AS1,
KCTD18, KIF22, KLLN, KRABD3, L3MBTL3, LFNG, LIAS, LIAT1, LRRC20, LRRC27, LRRC37BP1, LRRC73, LRRC74BNL, LRRIQ3, LZTS2, MAZ, MC1R, MCM2, MCM6, MEIS2, MIR1915HG, MKNK2, MRAP2, MRPS27, MSH6,
MTA3, NAP1L3, NARF, NAT14, NBPF2P, NBPF3, NETO2, NOL3, NR2F6, NSL1, NSMCE4A, NTHL1, NUDT18, NUDT22, NUDT6, NUTM2E, OARD1, OBSL1, PARP16, PARP8, PATZ1, PBX2, PCGF2, PCGF6, PEX11A,
PGAP4, PNPO, POLA2, PRIM1, PRR7, PRXL2B, PSAT1, PTPN18, PXMP4, RAD51AP2, RAD51D, RAD52, RASD2, RBBP9, RBM43, RCOR2, RFC3, RHNO1, RNASEH2A, RNF135, RNF20, RP11-603J24.9, RPUSD3, RWDD2B, SEPHS1,
SESN1, SESN3, SHMT1, SHROOM2, SLC1A4, SLC35E2B, SMARCA2, SMIM10L2B, SMO, SMYD4, SNHG33, SNPH, SNUPN, SPATA7, SPHK2, SSX2IP, STN1, SUOX, TBX1, TCEAL1, TCEAL8, TEDC2, TEX264, TEX9, TFCP2L1,
THAP11, THAP8, THYN1, TIFA, TK2, TLR6, TMEM121, TMEM144, TMEM231, TMPO, TP53, TRERF1, TRIM16L, TRIM6, TRIM65, TRIM7, TRMT1L, TRMT2B, UBL4A, UBXN2B, UHRF1, USP13, USP21, USP51, VAV3,
XRRA1, XYLT2, ZBED3, ZFP37, ZMYM3, ZNF107, ZNF204P, ZNF253, ZNF311, ZNF32, ZNF354C, ZNF362, ZNF385C, ZNF395, ZNF43, ZNF546, ZNF559-ZNF177, ZNF563, ZNF608, ZNF618, ZNF681, ZNF730, ZNF821, ZNF865, ZSCAN32

Set: M1T1 Tonsil Dampens Spycep GSE107001 2
Study: GSE107001
